Gene list: IND-24
Species: Homo sapiens
Database: Enrichr library LINCS L1000 Chem Pert Consensus Sigs
Set type: genes differentially expressed after treatment with a drug or compound
Resource: https://maayanlab.cloud/sigcom-lincs/#/Download

Up-regulated or higher (246):
TSPAN4, GPX1, PXMP2, NR2F2, CXCL8, EPHB2, SRPX2, ANP32B, TAGLN, QKI, TENT5A, COL4A1, NAB1, PEBP1, PCDH9, ASCL1, COL5A2, CDC25A, TIMM22, HAS2, CTSG, UGCG, ZNF551, SPARCL1, SLC4A4,
FAM107A, MLPH, FKBP10, AOC1, NDUFA3, COL11A1, UBE2S, CCN1, WDR43, DHRS2, CXCL12, NTM, FBXL12, ITGB5, DHFR, CLEC11A, TFF1, SLC1A2, F2R, PDIA3, NACC2, DACT1, PTX3, CNR1, CTNNAL1,
IFITM2, TPM4, SLC39A8, KRT19, NEBL, PRKACB, THBS1, PRR7, DDAH1, DKK1, EREG, ARPC1B, SORBS1, SLC7A1, RBP4, CRIP1, ANXA6, ALCAM, GOLGA8A, DCBLD2, LOXL1, KLF2, MRPL23, ZNF264, CLDN3,
TNNT1, BACE2, RGS4, ERAP2, ALDH1A3, ITGAV, MDFIC, SLCO1B3, PTP4A2, DST, SACS, PPP1R14B, SCD, NT5E, CHL1, LOXL2, ENC1, FJX1, AZGP1, RCN1, COL9A3, EFNB2, BIRC5, PLAT, NUCKS1,
SMYD2, RAD23B, SATB2, GRIA2, EIF5A, GPM6B, QDPR, HACD1, ICA1, POSTN, CHD7, ANXA3, NETO2, ANXA1, GPR137B, PYCR1, F3, EIF2S3, XYLT1, CDH2, RPS27L, MFAP5, LOX, SERPINB2, NUPR1,
NDRG2, AK4, RHOBTB3, SEC11A, PHACTR1, LGR5, CTSD, SUCLG2, PHLDA1, GLIPR1, TNC, NGRN, MICAL2, BTBD1, ASAP2, EIF4EBP1, PIK3R1, CCNG1, FERMT2, SPRY2, DDHD2, CAPG, DCTD, EDN1, CAVIN1,
GPR183, SRPX, CCND1, NRCAM, ZNF652, GPM6A, BATF3, SLC39A6, PMP2, FLNA, ZBTB10, CST3, TGFBI, ADGRA3, GAD1, RPL26L1, IQGAP2, KRR1, NR2F1, AGT, GALNT1, TPM1, IER3, PODXL, NME4,
HMGCS2, SERPINE2, RGS10, AKAP12, CXCL3, DSCC1, PLOD2, AREG, TGFB1I1, ESR1, DEFA4, CRYAB, MAL, GSTO1, CCNB1IP1, TFF3, PPA1, PROM1, ZNF91, RGS1, CTNNB1, SLC26A2, FAM216A, TLE1, TNFAIP3,
EMP3, GATAD1, ABLIM1, KLF9, SELL, PDGFRA, TRIM44, ZBTB38, TBC1D9B, SSR3, STC2, CAMK2N1, PDGFC, SFRP1, PLAUR, NDUFB2, SLC1A3, NPR3, ZFAND1, LMNB2, TMEM14A, AHCY, OXTR, RPL36, NIT2,
CA12, FOSL1, GPRC5B, ARHGAP15, SORBS3, CCL2, PHACTR2, MYBL2, METRN, ACTN1, MCTP1, LCN2, TMED3, FAM171A1, PLP1, S100P, IFRD2, ADCY1, PRMT1, RPIA, KANK1

Down-regulated or lower (243):
ABCF1, ACAD8, ACKR4, ADGRG2, ADGRG6, AKR1B10, AKR1C1, AKR1C2, ALDH2, ALDH3A2, ALOX5, APLP2, AQP3, ARG2, ARID1A, ARNT2, ATF3, ATP6V0D1, ATP6V1A, ATP6V1B2, ATP6V1E1, AVPI1, BACH1, BCL3, BEX1,
BLNK, BLVRB, BTG2, C4BPA, CALCOCO1, CALML3, CCDC28A, CCNG2, CCR2, CD40, CD55, CD9, CHGB, CITED2, CLCA2, CLTA, CLTC, CMAS, COPS7A, CPA3, CRELD2, CSF1R, CX3CL1, CX3CR1, CYBC1,
CYP4B1, DAPK1, DCAF10, DCUN1D1, DENND1B, DEPP1, DGCR2, DHX40, DNAJA3, DUSP5, EIF2AK1, ELOVL4, ENAH, EPB42, ETNK1, EXT1, EZR, FAM117A, FAM13A, FBXO28, FCGBP, FGD6, FGFR2, FGFR3, FGG,
FOXK2, FOXO4, GABARAPL2, GEM, GGA1, GPKOW, GPNMB, GRK5, GSDMB, GSPT2, GSTA1, GSTA4, GULP1, HBP1, HDAC5, HK2, HLA-DQB2, HOPX, HPGD, HSPA1A, HSPA4L, IFI16, IFI44L, IFIT1, IFT27,
IFT57, IMPA2, INTS9, IPO13, IRF7, ITSN2, JCHAIN, JUNB, JUP, KDM5D, KDM6A, KIAA0930, KLHDC2, KRT1, KRT13, KRT15, KRT17, LMO3, LPIN2, LSP1, LTB, LUM, LY6D, LYPD3, MAGEA3,
MAGEA4, MAGED1, MAN2A1, MFHAS1, MKLN1, MOSPD1, MSRB1, MTUS1, MX1, MYO1D, MZB1, NARF, NBEA, NCF2, NDNF, NEU1, NFATC3, NIPBL, NIT1, NPC1, NPTX2, NUDT11, NUSAP1, NVL, OXA1L,
PAPSS1, PCSK1N, PHC1, PIM2, PKP1, PLA2G4A, PLCXD1, PLEKHA5, PLEKHM1, PLXNB2, PMM2, POU2AF1, PPFIBP2, PPL, PPM1A, PPOX, PQBP1, PRKD2, PRPSAP2, PSMD11, PTPN13, PXDN, RAB40B, RAPGEF2, RAPGEF5,
RBM38, RBM47, RCOR1, RFTN1, RIN2, RNF19B, ROGDI, RPS4Y1, RPS6KA1, RRAD, S100A8, SCGB1A1, SCPEP1, SELENBP1, SERPINB3, SERPINB4, SHB, SIK1, SLC1A1, SLC27A3, SLC30A1, SLC35A2, SLC6A8, SLC7A7, SMARCA1,
SMCO4, SNX13, SNX7, SOS1, SPIB, SPINK5, SPON2, SPTA1, SQSTM1, SRP54, STIP1, STOM, STRN3, TACC2, TBX3, TESK1, TFAP2A, TIMM17B, TLK2, TMC5, TMCC2, TMEM135, TNFRSF1A, TNS1, TOP2A,
TP63, TRIM29, TUSC3, UBA1, UCP2, ULK1, USP15, VCP, WBP2, WDR13, WDR26, WDR45, WDTC1, WNK1, XPO7, ZBTB5, ZFP36, ZNF185
